BB-93-VT73_0.01uM
Homo sapiens, Harmonizome dataset NIBR DRUG-seq U2OS MoA Box Gene Expression Profiles

Dose=0.01uM, 2-Benzyl-3-mercaptopropanoic acid targeting CPA1 (Novartis, 194327)

Link: https://pubchem.ncbi.nlm.nih.gov/compound/194327
Set type: drug perturbation
Association: gene-drug perturbation associations by differential expression of gene following drug perturbation
Measurement: gene expression by RNA-seq

Increased expression (2):
EPN3, RPL32

Decreased expression (2):
CLSPN, ZMYND19
